Organism: Homo sapiens
Source: Enrichr library LINCS L1000 Chem Pert
Set type: genes differentially expressed after treatment with a drug or compound
Resource: https://clue.io/

Up-regulated or higher (17):
SQLE FAM171A1 HSPB8 TNNT1 BEX3 GPX3 FOLR1 MSMO1 SCNN1A PDGFC DHCR24 INSIG1 NSDHL DDX17 HMGCR BEX1 DHCR7

Down-regulated or lower (20):
MCM3, CENPU, DKK1, DDX3Y, MCM7, FABP5, PCNA, CDK1, GINS2, TMPO, PPIE, EIF1AY, RRM1, RRM2, FEN1, RARRES1, KDM5D, AGL, MCM5, EZH2

Gene list: LJP005 MDAMB231 24H-SU-11274-10
